palbociclib_A-427
Homo sapiens, Harmonizome dataset Tahoe Therapeutics Tahoe 100M Perturbation Atlas

palbociclib perturbation in A-427 cell line (Tahoe Therapeutics)

Set type: drug perturbation
Association: gene-drug perturbation associations by differential expression of gene following drug perturbation
Measurement: gene expression by RNA-seq

Increased expression (100):
- HMGA2 (high mobility group AT-hook 2)
- HSP90AB1 (heat shock protein 90 alpha family class B member 1)
- RAB7A (RAB7A, member RAS oncogene family)
- INTS6 (integrator complex subunit 6)
- HSPA8 (heat shock protein family A (Hsp70) member 8)
- ACTG1 (actin gamma 1)
- CCN2 (cellular communication network factor 2)
- SEMA3A (semaphorin 3A)
- HIVEP2 (HIVEP zinc finger 2)
- ASPH (aspartate beta-hydroxylase)
- EHBP1 (EH domain binding protein 1)
- SCD (stearoyl-CoA desaturase)
- ZSWIM6 (zinc finger SWIM-type containing 6)
- PCDH9 (protocadherin 9)
- EGR1 (early growth response 1)
- ERC1 (ELKS/RAB6-interacting/CAST family member 1)
- YAP1 (Yes1 associated transcriptional regulator)
- ADIPOR2 (adiponectin receptor 2)
- HERC4 (HECT and RLD domain containing E3 ubiquitin protein ligase 4)
- TPM3 (tropomyosin 3)
- LRRC23 (leucine rich repeat containing 23)
- BRD2 (bromodomain containing 2)
- MBD5 (methyl-CpG binding domain protein 5)
- JMJD1C (jumonji domain containing 1C)
- DIP2B (DIP2 acetate--CoA ligase B (putative))
- IMMP2L (inner mitochondrial membrane peptidase subunit 2)
- SRRM2 (serine/arginine repetitive matrix 2)
- DENND5A (DENN domain containing 5A)
- DCBLD2 (discoidin, CUB and LCCL domain containing 2)
- SERTAD2 (SERTA domain containing 2)
- NFAT5 (nuclear factor of activated T cells 5)
- MARCHF4 (membrane associated ring-CH-type finger 4)
- APLP2 (amyloid beta precursor like protein 2)
- SLC7A11 (solute carrier family 7 member 11)
- C6orf62 (chromosome 6 open reading frame 62)
- EEF1A1 (eukaryotic translation elongation factor 1 alpha 1)
- PDCD6 (programmed cell death 6)
- ANKS1B (ankyrin repeat and sterile alpha motif domain containing 1B)
- NRXN3 (neurexin 3)
- HLA-A (major histocompatibility complex, class I, A)
- LRMDA (leucine rich melanocyte differentiation associated)
- ANKRD17 (ankyrin repeat domain 17)
- LRRTM4 (leucine rich repeat transmembrane neuronal 4)
- P4HB (prolyl 4-hydroxylase subunit beta)
- EIF1 (eukaryotic translation initiation factor 1)
- ZNF804A (zinc finger protein 804A)
- ARIH1 (ariadne RBR E3 ubiquitin protein ligase 1)
- ARL15 (ARF like GTPase 15)
- PITPNC1 (phosphatidylinositol transfer protein cytoplasmic 1)
- EIF4G1 (eukaryotic translation initiation factor 4 gamma 1)
- LOC112694756 (uncharaterized LOC112694756)
- HNRNPA1 (heterogeneous nuclear ribonucleoprotein A1)
- RBM19 (RNA binding motif protein 19)
- ZBTB20 (zinc finger and BTB domain containing 20)
- SETX (senataxin)
- L3MBTL4 (L3MBTL histone methyl-lysine binding protein 4)
- ZNF638 (zinc finger protein 638)
- BCL6 (BCL6 transcription repressor)
- TGM2 (transglutaminase 2)
- ASXL2 (ASXL transcriptional regulator 2)
- ARID1B (AT-rich interaction domain 1B)
- HSPA9 (heat shock protein family A (Hsp70) member 9)
- UBR4 (ubiquitin protein ligase E3 component n-recognin 4)
- NECTIN3 (nectin cell adhesion molecule 3)
- INTS4 (integrator complex subunit 4)
- RABGAP1L (RAB GTPase activating protein 1 like)
- KMT2D (lysine methyltransferase 2D)
- HUWE1 (HECT, UBA and WWE domain containing E3 ubiquitin protein ligase 1)
- UAP1 (UDP-N-acetylglucosamine pyrophosphorylase 1)
- MCL1 (MCL1 apoptosis regulator, BCL2 family member)
- NABP1 (nucleic acid binding protein 1)
- DNAJA1 (DnaJ heat shock protein family (Hsp40) member A1)
- DOCK1 (dedicator of cytokinesis 1)
- HDAC9 (histone deacetylase 9)
- HOMER1 (homer scaffold protein 1)
- EZR (ezrin)
- PRKCE (protein kinase C epsilon)
- SEMA3C (semaphorin 3C)
- GOLGB1 (golgin B1)
- SLC9A1 (solute carrier family 9 member A1)
- MSRB3 (methionine sulfoxide reductase B3)
- LPP (LIM domain containing preferred translocation partner in lipoma)
- POTEF (POTE ankyrin domain family member F)
- BABAM2 (BRISC and BRCA1 A complex member 2)
- CALR (calreticulin)
- PIK3R3 (phosphoinositide-3-kinase regulatory subunit 3)
- SAMD4A (sterile alpha motif domain containing 4A)
- MAGEA4 (MAGE family member A4)
- CCSER1 (coiled-coil serine rich protein 1)
- JUN (Jun proto-oncogene, AP-1 transcription factor subunit)
- LGALS12 (galectin 12)
- GSE1 (Gse1 coiled-coil protein)
- FAT1 (FAT atypical cadherin 1)
- CAMKMT (calmodulin-lysine N-methyltransferase)
- GJA1 (gap junction protein alpha 1)
- DUSP16 (dual specificity phosphatase 16)
- EPHA5 (EPH receptor A5)
- DNAJB1 (DnaJ heat shock protein family (Hsp40) member B1)
- EIF4G3 (eukaryotic translation initiation factor 4 gamma 3)
- SPTAN1 (spectrin alpha, non-erythrocytic 1)

Decreased expression (100):
- TOP2A (DNA topoisomerase II alpha)
- SMC4 (structural maintenance of chromosomes 4)
- VIM (vimentin)
- MKI67 (marker of proliferation Ki-67)
- AREG (amphiregulin)
- MYL12B (myosin light chain 12B)
- ECT2 (epithelial cell transforming 2)
- ARL6IP1 (ARL6 interacting reticulophagy regulator 1)
- NAP1L1 (nucleosome assembly protein 1 like 1)
- CENPF (centromere protein F)
- CALM2 (calmodulin 2)
- XPO1 (exportin 1)
- PTMA (prothymosin alpha)
- MDM2 (MDM2 proto-oncogene)
- SMCHD1 (structural maintenance of chromosomes flexible hinge domain containing 1)
- NUCKS1 (nuclear casein kinase and cyclin dependent kinase substrate 1)
- CLDN1 (claudin 1)
- TMEM123 (transmembrane protein 123)
- KIF5B (kinesin family member 5B)
- IFIH1 (interferon induced with helicase C domain 1)
- TPX2 (TPX2 microtubule nucleation factor)
- ADGRG6 (adhesion G protein-coupled receptor G6)
- H1-0 (H1.0 linker histone)
- YBX3 (Y-box binding protein 3)
- NCAPD2 (non-SMC condensin I complex subunit D2)
- DIAPH3 (diaphanous related formin 3)
- KDM3A (lysine demethylase 3A)
- LMO7 (LIM domain 7)
- MIS18BP1 (MIS18 binding protein 1)
- CXADR (CXADR cell adhesion molecule)
- PRKDC (protein kinase, DNA-activated, catalytic subunit)
- EGLN1 (egl-9 family hypoxia inducible factor 1)
- KIF18B (kinesin family member 18B)
- RAD21 (RAD21 cohesin complex component)
- NDC80 (NDC80 kinetochore complex component)
- CENPE (centromere protein E)
- CSE1L (chromosome segregation 1 like)
- CKAP5 (cytoskeleton associated protein 5)
- HSPA5 (heat shock protein family A (Hsp70) member 5)
- KPNB1 (karyopherin subunit beta 1)
- ANXA1 (annexin A1)
- NLGN1 (neuroligin 1)
- NEK7 (NIMA related kinase 7)
- NF1 (neurofibromin 1)
- DLC1 (DLC1 Rho GTPase activating protein)
- PRR11 (proline rich 11)
- HSP90B1 (heat shock protein 90 beta family member 1)
- PCNP (PEST proteolytic signal containing nuclear protein)
- STIL (STIL centriolar assembly protein)
- CEP192 (centrosomal protein 192)
- SLC25A36 (solute carrier family 25 member 36)
- BIRC6 (baculoviral IAP repeat containing 6)
- CDCA2 (cell division cycle associated 2)
- RPS24 (ribosomal protein S24)
- ASPM (assembly factor for spindle microtubules)
- RBM39 (RNA binding motif protein 39)
- OXR1 (oxidation resistance 1)
- PDE4D (phosphodiesterase 4D)
- ZNF217 (zinc finger protein 217)
- PUM2 (pumilio RNA binding family member 2)
- CBX3 (chromobox 3)
- HMGB2 (high mobility group box 2)
- GARS1 (glycyl-tRNA synthetase 1)
- TNPO1 (transportin 1)
- G2E3 (G2/M-phase specific E3 ubiquitin protein ligase)
- SMURF2 (SMAD specific E3 ubiquitin protein ligase 2)
- MARCHF6 (membrane associated ring-CH-type finger 6)
- MMP12 (matrix metallopeptidase 12)
- DLGAP5 (DLG associated protein 5)
- SLC38A2 (solute carrier family 38 member 2)
- HMGA1 (high mobility group AT-hook 1)
- NCOR1 (nuclear receptor corepressor 1)
- ANLN (anillin, actin binding protein)
- NPEPPS (aminopeptidase puromycin sensitive)
- RPLP1 (ribosomal protein lateral stalk subunit P1)
- LCORL (ligand dependent nuclear receptor corepressor like)
- ANKRD28 (ankyrin repeat domain 28)
- TMSB10 (thymosin beta 10)
- ERBB4 (erb-b2 receptor tyrosine kinase 4)
- CNRIP1 (cannabinoid receptor interacting protein 1)
- KIF4A (kinesin family member 4A)
- BIRC2 (baculoviral IAP repeat containing 2)
- TUBB (tubulin beta class I)
- ALDH1A1 (aldehyde dehydrogenase 1 family member A1)
- R3HDM1 (R3H domain containing 1)
- KLF6 (KLF transcription factor 6)
- NUSAP1 (nucleolar and spindle associated protein 1)
- TAF1D (TATA-box binding protein associated factor, RNA polymerase I subunit D)
- PTGES3 (prostaglandin E synthase 3)
- STARD4 (StAR related lipid transfer domain containing 4)
- THOC1 (THO complex subunit 1)
- RPL12 (ribosomal protein L12)
- SNCA (synuclein alpha)
- WDPCP (WD repeat containing planar cell polarity effector)
- MATR3 (matrin 3)
- SYNCRIP (synaptotagmin binding cytoplasmic RNA interacting protein)
- MYL12A (myosin light chain 12A)
- DST (dystonin)
- EIF2AK1 (eukaryotic translation initiation factor 2 alpha kinase 1)
- SGO2 (shugoshin 2)
